Organism: Homo sapiens
Source: Harmonizome dataset Tahoe Therapeutics Tahoe 100M Perturbation Atlas
Set type: drug perturbation
Association: gene-drug perturbation associations by differential expression of gene following drug perturbation
Measurement: gene expression by RNA-seq

Increased expression (100):
- GRAMD1B (GRAM domain containing 1B)
- PM20D1 (peptidase M20 domain containing 1)
- PDE4D (phosphodiesterase 4D)
- HIVEP2 (HIVEP zinc finger 2)
- PITPNC1 (phosphatidylinositol transfer protein cytoplasmic 1)
- DOCK4 (dedicator of cytokinesis 4)
- SEMA3C (semaphorin 3C)
- GAPDH (glyceraldehyde-3-phosphate dehydrogenase)
- MKLN1 (muskelin 1)
- TXNRD1 (thioredoxin reductase 1)
- FTH1 (ferritin heavy chain 1)
- SAMD4A (sterile alpha motif domain containing 4A)
- FAM107B (family with sequence similarity 107 member B)
- UBASH3B (ubiquitin associated and SH3 domain containing B)
- CFLAR (CASP8 and FADD like apoptosis regulator)
- DOCK5 (dedicator of cytokinesis 5)
- MACF1 (microtubule actin crosslinking factor 1)
- KYNU (kynureninase)
- CXCL8 (C-X-C motif chemokine ligand 8)
- SVIL (supervillin)
- ZFAND3 (zinc finger AN1-type containing 3)
- GLIS3 (GLIS family zinc finger 3)
- TBC1D8 (TBC1 domain family member 8)
- EGFR (epidermal growth factor receptor)
- EEF2 (eukaryotic translation elongation factor 2)
- MCL1 (MCL1 apoptosis regulator, BCL2 family member)
- BICC1 (BicC family RNA binding protein 1)
- EEF1A1 (eukaryotic translation elongation factor 1 alpha 1)
- SMOC1 (SPARC related modular calcium binding 1)
- NRG1 (neuregulin 1)
- TRIO (trio Rho guanine nucleotide exchange factor)
- SOD2 (superoxide dismutase 2)
- USP34 (ubiquitin specific peptidase 34)
- ARID1B (AT-rich interaction domain 1B)
- PDLIM5 (PDZ and LIM domain 5)
- PMEPA1 (prostate transmembrane protein, androgen induced 1)
- AGO2 (argonaute RISC catalytic component 2)
- ZSWIM6 (zinc finger SWIM-type containing 6)
- EIF1 (eukaryotic translation initiation factor 1)
- MRTFA (myocardin related transcription factor A)
- LPP (LIM domain containing preferred translocation partner in lipoma)
- MYOF (myoferlin)
- SMAD2 (SMAD family member 2)
- CSGALNACT1 (chondroitin sulfate N-acetylgalactosaminyltransferase 1)
- RAB31 (RAB31, member RAS oncogene family)
- ITGB1 (integrin subunit beta 1)
- NTN4 (netrin 4)
- DSCAM (DS cell adhesion molecule)
- SIPA1L1 (signal induced proliferation associated 1 like 1)
- FMNL2 (formin like 2)
- CMIP (c-Maf inducing protein)
- GBE1 (1,4-alpha-glucan branching enzyme 1)
- ZNF638 (zinc finger protein 638)
- PTK2 (protein tyrosine kinase 2)
- ATXN1 (ataxin 1)
- NEDD4L (NEDD4 like E3 ubiquitin protein ligase)
- ABTB2 (ankyrin repeat and BTB domain containing 2)
- VPS13B (vacuolar protein sorting 13 homolog B)
- RICTOR (RPTOR independent companion of MTOR complex 2)
- THSD4 (thrombospondin type 1 domain containing 4)
- HERC4 (HECT and RLD domain containing E3 ubiquitin protein ligase 4)
- DIP2C (DIP2 acetate--CoA ligase C (putative))
- ELL2 (elongation factor for RNA polymerase II 2)
- NR3C1 (nuclear receptor subfamily 3 group C member 1)
- SLC38A2 (solute carrier family 38 member 2)
- PHLDB2 (pleckstrin homology like domain family B member 2)
- AHR (aryl hydrocarbon receptor)
- MAP4K4 (mitogen-activated protein kinase kinase kinase kinase 4)
- BMP6 (bone morphogenetic protein 6)
- FLNA (filamin A)
- RHOA (ras homolog family member A)
- COPA (coat protein complex I subunit alpha)
- FNDC3B (fibronectin type III domain containing 3B)
- NFAT5 (nuclear factor of activated T cells 5)
- ARIH1 (ariadne RBR E3 ubiquitin protein ligase 1)
- WDR59 (WD repeat domain 59)
- RPL35A (ribosomal protein L35a)
- RALGAPA1 (Ral GTPase activating protein catalytic subunit alpha 1)
- TNFAIP8 (TNF alpha induced protein 8)
- MYH9 (myosin heavy chain 9)
- SPIRE1 (spire type actin nucleation factor 1)
- WWTR1 (WW domain containing transcription regulator 1)
- HLA-E (major histocompatibility complex, class I, E)
- ERRFI1 (ERBB receptor feedback inhibitor 1)
- BRD2 (bromodomain containing 2)
- TPD52 (tumor protein D52)
- RAB10 (RAB10, member RAS oncogene family)
- EXOC6B (exocyst complex component 6B)
- PLOD2 (procollagen-lysine,2-oxoglutarate 5-dioxygenase 2)
- TBL1XR1 (TBL1X/Y related 1)
- PPP2R2A (protein phosphatase 2 regulatory subunit Balpha)
- INTS6 (integrator complex subunit 6)
- SPAG9 (sperm associated antigen 9)
- ASH1L (ASH1 like histone lysine methyltransferase)
- CCNY (cyclin Y)
- SMAD3 (SMAD family member 3)
- RPTOR (regulatory associated protein of MTOR complex 1)
- SQSTM1 (sequestosome 1)
- NFE2L2 (NFE2 like bZIP transcription factor 2)
- SIK3 (SIK family kinase 3)

Decreased expression (100):
- ROBO2 (roundabout guidance receptor 2)
- VIM (vimentin)
- TMSB10 (thymosin beta 10)
- MT2A (metallothionein 2A)
- ERO1A (endoplasmic reticulum oxidoreductase 1 alpha)
- HSP90AA1 (heat shock protein 90 alpha family class A member 1)
- HSPA5 (heat shock protein family A (Hsp70) member 5)
- BASP1 (brain abundant membrane attached signal protein 1)
- TOP2A (DNA topoisomerase II alpha)
- SERPINE2 (serpin family E member 2)
- RPL23 (ribosomal protein L23)
- PABPC1 (poly(A) binding protein cytoplasmic 1)
- HNRNPA2B1 (heterogeneous nuclear ribonucleoprotein A2/B1)
- EFNA5 (ephrin A5)
- IGFBP4 (insulin like growth factor binding protein 4)
- MAP1B (microtubule associated protein 1B)
- TM4SF1 (transmembrane 4 L six family member 1)
- PYGL (glycogen phosphorylase L)
- FLNB (filamin B)
- RPL36AL (ribosomal protein L36a like)
- TPI1 (triosephosphate isomerase 1)
- TPM3 (tropomyosin 3)
- EHBP1 (EH domain binding protein 1)
- ZMYND8 (zinc finger MYND-type containing 8)
- HMGA1 (high mobility group AT-hook 1)
- CALM1 (calmodulin 1)
- NQO1 (NAD(P)H quinone dehydrogenase 1)
- TPM4 (tropomyosin 4)
- PFN1 (profilin 1)
- IGFBP3 (insulin like growth factor binding protein 3)
- NUCKS1 (nuclear casein kinase and cyclin dependent kinase substrate 1)
- SOX4 (SRY-box transcription factor 4)
- KIF5B (kinesin family member 5B)
- S100A6 (S100 calcium binding protein A6)
- NHSL1 (NHS like 1)
- KLF6 (KLF transcription factor 6)
- GNAS (GNAS complex locus)
- SMC4 (structural maintenance of chromosomes 4)
- RPL18 (ribosomal protein L18)
- SEL1L (SEL1L adaptor subunit of SYVN1 ubiquitin ligase)
- ARHGAP12 (Rho GTPase activating protein 12)
- AKAP12 (A-kinase anchoring protein 12)
- PRPF40A (pre-mRNA processing factor 40A)
- COTL1 (coactosin like F-actin binding protein 1)
- RPS12 (ribosomal protein S12)
- MYL12B (myosin light chain 12B)
- EGR1 (early growth response 1)
- RPS27 (ribosomal protein S27)
- TAF1D (TATA-box binding protein associated factor, RNA polymerase I subunit D)
- CNRIP1 (cannabinoid receptor interacting protein 1)
- STC1 (stanniocalcin 1)
- RPS3 (ribosomal protein S3)
- NAP1L1 (nucleosome assembly protein 1 like 1)
- AHNAK (AHNAK nucleoprotein)
- RPL36 (ribosomal protein L36)
- AK1 (adenylate kinase 1)
- GTPBP4 (GTP binding protein 4)
- FOS (Fos proto-oncogene, AP-1 transcription factor subunit)
- GPC6 (glypican 6)
- FTL (ferritin light chain)
- CBX3 (chromobox 3)
- MIS18BP1 (MIS18 binding protein 1)
- ANKRD12 (ankyrin repeat domain 12)
- HSP90B1 (heat shock protein 90 beta family member 1)
- TFPI (tissue factor pathway inhibitor)
- EIF5B (eukaryotic translation initiation factor 5B)
- RAI1 (retinoic acid induced 1)
- ASPH (aspartate beta-hydroxylase)
- PPIG (peptidylprolyl isomerase G)
- ARL6IP1 (ARL6 interacting reticulophagy regulator 1)
- CALR (calreticulin)
- ARF4 (ARF GTPase 4)
- DRAP1 (DR1 associated protein 1)
- IMMP2L (inner mitochondrial membrane peptidase subunit 2)
- EIF3A (eukaryotic translation initiation factor 3 subunit A)
- KDELR1 (KDEL endoplasmic reticulum protein retention receptor 1)
- ARHGAP24 (Rho GTPase activating protein 24)
- TPT1 (tumor protein, translationally-controlled 1)
- NDRG1 (N-myc downstream regulated 1)
- ATP5F1E (ATP synthase F1 subunit epsilon)
- RPS19 (ribosomal protein S19)
- RPLP0 (ribosomal protein lateral stalk subunit P0)
- IWS1 (interacts with SUPT6H, CTD assembly factor 1)
- GOLGA4 (golgin A4)
- IGFBP1 (insulin like growth factor binding protein 1)
- H1-0 (H1.0 linker histone)
- EIF4A1 (eukaryotic translation initiation factor 4A1)
- SERBP1 (SERPINE1 mRNA binding protein 1)
- TCEA1 (transcription elongation factor A1)
- LMNA (lamin A/C)
- ACTG1 (actin gamma 1)
- ALCAM (activated leukocyte cell adhesion molecule)
- SLC25A5 (solute carrier family 25 member 5)
- HNRNPU (heterogeneous nuclear ribonucleoprotein U)
- NAALADL2 (N-acetylated alpha-linked acidic dipeptidase like 2)
- SEMA3A (semaphorin 3A)
- TAGLN2 (transgelin 2)
- CHD1 (chromodomain helicase DNA binding protein 1)
- KTN1 (kinectin 1)
- LAMB1 (laminin subunit beta 1)

Set: Rapamycin_NCI-H2030
Rapamycin perturbation in NCI-H2030 cell line (Tahoe Therapeutics)
